TTC19
Homo sapiens, Harmonizome dataset CM4AI KOLF21J CRISPRi Gene Perturbation Atlas

tetratricopeptide repeat domain 19. This gene encodes a protein with a tetratricopeptide repeat (TPR) domain containing several TPRs of about 34 aa each. These repeats are found in a variety of organisms including bacteria, fungi and plants, and are involved in a variety of functions including protein-protein interactions. This protein is embedded in the inner mitochondrial membrane and is involved in the formation of the mitochondrial respiratory chain III. It has also been suggested that this protein plays a role in cytokinesis. Mutations in this gene cause mitochondrial complex III deficiency. Alternatively spliced transcript variants have been found for this gene. [provided by RefSeq, Sep 2012] (NCBI Entrez Gene Database, 54902)

Set type: gene perturbation
Association: gene-gene perturbation associations by differential expression of gene A following perturbation of gene B
Measurement: gene expression by RNA-seq

Increased expression (230):
OR2A7, PGAM4, GLUD2, PCDHB6, PKP1, HGD, HES3, PAX7, PLCH2, OLIG1, LILRB3, TMEM176B, SPAM1, FAM3D, TBX22, TAS2R5, NTRK1, NDRG1, SIX2, COL20A1, CHRNG, FBXL8, LRRTM2, GDNF, RSPO3,
ADH1A, SYCE3, DLL4, NPIPA3, OXT, BMP5, MYL7, GAD1, TIE1, VEGFC, SGCA, C8orf74, DPPA3, SLC23A3, C19orf38, ARSA, SLC39A5, SLC5A11, GNAT2, HCST, NLRP10, TNS4, CRIP1, RNASE9, PCDHA2,
SPATA31H1, CCN6, SMIM38, SMIM41, RAG2, UNC93A, BEND2, CLDN16, SIM1, STX11, KRT86, ELOA2, JHY, TEX53, PNMA6F, THSD8, CPNE8-AS1, AGA-DT, NOTCH2NLB, SMIM45, RHEX, MINDY4B, TEX13D, C9orf43, PLCZ1,
SMLR1, PRRT4, GGACT, CXCL16, PTP4A1, CKM, CALCA, FCGR2A, GOLGA6L4, CHRD, IRF7, PIWIL1, CCR4, TMPRSS7, ASB9, WNT16, WDR93, ASIC3, ARMC12, OR2D2, DDTL, PGA5, PGLYRP2, ARL5C, PRR23A,
TP63, CXCR2, NOBOX, C11orf91, LGALS14, SOWAHA, CH25H, GLYATL3, ITGBL1, ENDOU, ZNF365, SLC25A31, KRT17, NKX6-1, PHGR1, ADAP1, CAMK2B, AMN, WFDC1, PLEKHN1, LYL1, KLK4, CALR3, IRGM, MAB21L1,
SLC4A1, SPRR2F, FOXE3, CPA3, SLC6A13, SPATA3, TPSB2, F2RL2, HOXD1, LAIR1, NAT2, GNG8, CHAD, TRPM1, GRAPL, MYADML2, PPP1R3G, GOLGA8M, ANXA1, RAD9B, GPRC5D, CLNK, GGN, SPINT4, DBH,
ANXA2R, TMEM184A, ART1, GOLGA8O, STMND1, ALOX15B, MAEL, FITM1, NTSR1, POTEF, EOMES, FGF17, AQP1, ITPKA, POU4F1, CC2D2B, COL16A1, CBX7, ZNF485, IBA57, ADCY4, TMEM200B, TNS2, LIF, F11,
CRTAC1, ZNF385B, RRP1, AGRN, POLR2J3, BEND3, ERH, COL15A1, SALL3, MAGEE1, RNF113A, STIP1, PPP1R35, MRPL24, NKAIN4, CEBPZOS, ARPC5, PRMT2, SIGLEC15, LARS2, PHLPP2, TSPAN7, LCK, SMCHD1, ITGA4,
APAF1, TMEM161B, PLAC9, PDZD9, NRSN1, TOMM70, CFAP61, RBM18, TMBIM6, HS6ST1, CYP4V2, MRPL9, SHMT2, MRPL54, METTL2A, ZNF276, SPATA24, SLC16A7, VDAC3, BTBD8, H2AC6, CEP120, KAT7, ZGPAT, DDI2,
ATP5MF, PPM1A, CHRM3, SCP2, SRP14

Decreased expression (111):
NEIL1 FAM162B PLCL1 MOGAT1 BEST1 FDXACB1 PDZD7 CA9 LCN10 TRPM2 DCST2 WFDC13 KCNE4 OR2AG1 CCDC38 SHE ALPK2 EQTN OR52P1 ALKAL1 MATCAP2 PWWP3B PHF24 RAB36 SAMD11
RPS21-DT HAPLN1 NOS3 AMIGO1 UPK1A SIAH3 ANAPC2 SLC24A4 P2RX3 STAG3 PCP4 CCDC102A BMP6 GLRX SNCB ADCY6 ISG20 CACNA1G RUMY2 ARSL NXPH2 POP5 TSR3 NCOR2 CBLL1
EPS15 ZNF169 SLC5A10 RASL11B RDH12 CAPN1 ODC1 PLEKHM1 PHKA2 SERHL2 PRR14 GLI2 CHODL MYO1E CHD6 NDRG3 SLC25A38 ZNHIT3 PRELID2 TRIM68 INHBA CIDEB ZNF165 ABI3 CCDC74B
MTHFS PLB1 DPPA5 PABPC4L HTRA3 MYH11 LLGL2 C11orf52 SEMA3B CAT USP32 ECRG4 MYOM1 RPP30 MARCHF4 PPIP5K1 AASDH PRC1 USP35 RMDN3 PSMD2 G2E3 RBBP7 DDX27 ATL2
IARS2 UBE2N ELP2 SLC25A37 ST7L NUP133 MAML1 ZNF227 GUCY2C SLC11A2 SCAMP2
